Gene list: metolazone-1932
Species: Homo sapiens
Database: Harmonizome dataset CMAP Signatures of Differentially Expressed Genes for Small Molecules
Set type: small molecule perturbation
Association: gene-small molecule associations by differential expression of gene following small molecule perturbation
Measurement: gene expression by microarray

Increased expression (98):
- KAZALD1 (Kazal type serine peptidase inhibitor domain 1)
- CIZ1 (CDKN1A interacting zinc finger protein 1)
- IGF2BP2 (insulin like growth factor 2 mRNA binding protein 2)
- MZF1 (myeloid zinc finger 1)
- INTS15 (integrator complex subunit 15)
- DENND2A (DENN domain containing 2A)
- SORBS3 (sorbin and SH3 domain containing 3)
- YIPF2 (Yip1 domain family member 2)
- DDX46 (DEAD-box helicase 46)
- PDLIM4 (PDZ and LIM domain 4)
- BCL9 (BCL9 transcription coactivator)
- RPS21 (ribosomal protein S21)
- SIDT2 (SID1 transmembrane family member 2)
- GPC1 (glypican 1)
- CEACAM6 (CEA cell adhesion molecule 6)
- TEAD3 (TEA domain transcription factor 3)
- GPER1 (G protein-coupled estrogen receptor 1)
- EPHA2 (EPH receptor A2)
- PLXNA3 (plexin A3)
- CLDN15 (claudin 15)
- PCSK7 (proprotein convertase subtilisin/kexin type 7)
- CIRBP (cold inducible RNA binding protein)
- EHMT2 (euchromatic histone lysine methyltransferase 2)
- CDH2 (cadherin 2)
- DDR1 (discoidin domain receptor tyrosine kinase 1)
- MED27 (mediator complex subunit 27)
- ZNF771 (zinc finger protein 771)
- SLC1A3 (solute carrier family 1 member 3)
- SEPHS1 (selenophosphate synthetase 1)
- CD47 (CD47 molecule)
- DXO (decapping exoribonuclease)
- CAPN2 (calpain 2)
- BDH1 (3-hydroxybutyrate dehydrogenase 1)
- COPS7B (COP9 signalosome subunit 7B)
- PDK2 (pyruvate dehydrogenase kinase 2)
- WIZ (WIZ zinc finger)
- CACNB3 (calcium voltage-gated channel auxiliary subunit beta 3)
- NSUN5P1 (NSUN5 pseudogene 1)
- CENPN (centromere protein N)
- LPIN1 (lipin 1)
- WSCD1 (WSC domain sialate O sulfotransferase 1)
- KLHL24 (kelch like family member 24)
- TMEM161A (transmembrane protein 161A)
- PNO1 (partner of NOB1 homolog)
- HSF1 (heat shock transcription factor 1)
- PLPPR2 (phospholipid phosphatase related 2)
- TRAK1 (trafficking kinesin protein 1)
- HUS1 (HUS1 checkpoint clamp component)
- AVPR1B (arginine vasopressin receptor 1B)
- USB1 (U6 snRNA biogenesis phosphodiesterase 1)
- WWC2 (WW and C2 domain containing 2)
- PYCR3 (pyrroline-5-carboxylate reductase 3)
- CDHR2 (cadherin related family member 2)
- NRSN2 (neurensin 2)
- ST3GAL2 (ST3 beta-galactoside alpha-2,3-sialyltransferase 2)
- SUGP1 (SURP and G-patch domain containing 1)
- PTPN18 (protein tyrosine phosphatase non-receptor type 18)
- RGS3 (regulator of G protein signaling 3)
- SNPH (syntaphilin)
- MYCL (MYCL proto-oncogene, bHLH transcription factor)
- PRKCSH (PRKCSH beta subunit of glucosidase II)
- H1-3 (H1.3 linker histone, cluster member)
- FGF1 (fibroblast growth factor 1)
- PIGR (polymeric immunoglobulin receptor)
- SAMHD1 (SAM and HD domain containing deoxynucleoside triphosphate triphosphohydrolase 1)
- GFER (growth factor, augmenter of liver regeneration)
- ZNF408 (zinc finger protein 408)
- APLP1 (amyloid beta precursor like protein 1)
- SRC (SRC proto-oncogene, non-receptor tyrosine kinase)
- KLHDC10 (kelch domain containing 10)
- ARL4C (ARF like GTPase 4C)
- LRRC41 (leucine rich repeat containing 41)
- KHSRP (KH-type splicing regulatory protein)
- DLL3 (delta like canonical Notch ligand 3)
- RBM47 (RNA binding motif protein 47)
- PTOV1 (PTOV1 extended AT-hook containing adaptor protein)
- PLIN2 (perilipin 2)
- POLD4 (DNA polymerase delta 4, accessory subunit)
- MACROH2A2 (macroH2A.2 histone)
- ARHGEF5 (Rho guanine nucleotide exchange factor 5)
- MYL9 (myosin light chain 9)
- LMF2 (lipase maturation factor 2)
- TRAPPC12 (trafficking protein particle complex subunit 12)
- CDK5RAP2 (CDK5 regulatory subunit associated protein 2)
- DELE1 (DAP3 binding cell death enhancer 1)
- CYB561 (cytochrome b561)
- DDX52 (DExD-box helicase 52)
- SQLE (squalene epoxidase)
- MRPL57 (mitochondrial ribosomal protein L57)
- ZBTB10 (zinc finger and BTB domain containing 10)
- LSR (lipolysis stimulated lipoprotein receptor)
- NUDT1 (nudix hydrolase 1)
- NAB2 (NGFI-A binding protein 2)
- ZNF518A (zinc finger protein 518A)
- GRK6 (G protein-coupled receptor kinase 6)
- CHMP1A (charged multivesicular body protein 1A)
- EFNA3 (ephrin A3)
- ERCC2 (ERCC excision repair 2, TFIIH core complex helicase subunit)

Decreased expression (99):
ADGRG6, AGL, AHR, AIDA, AIRIM, ANKRA2, ANXA2P3, APOBEC3B, APPL1, ARFGAP3, ASCC1, BIRC3, BRIX1, C1QTNF1, C3orf52, CDC73, CDKN1A, CLPX, CPOX, CRY1, CSGALNACT2, CXCL6, DCK, DCPH1, DNAJC12,
DOCK1, E2F8, ECT2, EIF1B, EMC2, ENTR1, ERBIN, ERCC5, EXOC5, FAM3C, FBXO5, FPGT, FUBP3, FZD6, GNAI1, GTF2F2, HAS2, IFNA17, IL18, INTS12, KCTD3, KCTD9, KIAA0753, LACTB2, LRIF1,
LRRC37A2, LYRM2, MAD2L1, MED4, METTL18, MINDY3, MOCS2, MRFAP1L1, NAA50, NFE2L2, NFS1, NIP7, NUCB2, ODR4, OGFRL1, PLA2G12A, PLEKHA5, POTEKP, PPP2R3C, PRELID3B, PRPF38B, PSPH, PTX3, RAD21, RB1CC1,
RINT1, RNF11, RPAP3, RPE, RPL23AP7, SELP, SLC50A1, SNAPC1, SP3, TAF1A, TCEAL4, TOP2B, TP53BP2, TUBA3C, TUBA3D, TVP23B, UBA2, UBA5, UFM1, UFSP2, USP32, USP6, ZDHHC18, ZNF611
